# CPC004 HCC515 24H-BRD-K36055864 (cycloheximide)-10.0

Organism: Homo sapiens
Source: Enrichr library LINCS L1000 Chem Pert
Set type: genes differentially expressed after treatment with a drug or compound
Resource: https://clue.io/

Up-regulated or higher (96):
AASS ABCA5 ABCF2 ABI2 ADA ADCYAP1 ALDH3A2 ALDH7A1 AMDHD2 APLNR APOE APOF ARHGAP28 ARHGAP33 ATF4 ATRX ATXN2L BAP1 BTBD2 C11orf71 C1orf116 C6orf62 CASP6 CCDC30 CCDC59
CCDC6 CCND2 CCNE2 CD52 CD58 CDKN2A CHD8 CNMD CNOT7 COL2A1 CRHR2 CXXC1 DUSP3 DYSF EI24 ELF5 EN2 FAM149B1 FGF5 FNDC3A GABRB3 GOLPH3 GRM5 GULP1 H2BC4
HBB HMBS HNF4G HS2ST1 IKBKB INKA2 JPT2 KIF5C KYAT3 MPC2 NEDD4L NOS3 NPR1 NR1H2 ODR4 P4HA2 PAK1 PCK2 PIGB PLP1 PNP PPP6R1 PRCP PRDM2 PYGL
RAD50 RNASEH2A RPS6KA1 SH3BP5 SKP1 SZRD1 TAF1A TALDO1 TANC2 TBC1D1 TBC1D31 TCF3 TGM2 TNPO2 TRIM13 UBQLN2 UMPS ZNF813 ZNF814 ZNF816 ZNF821

Down-regulated or lower (130):
- CANT1 (calcium activated nucleotidase 1)
- NPY4R (neuropeptide Y receptor Y4)
- MELK (maternal embryonic leucine zipper kinase)
- INPP4B (inositol polyphosphate-4-phosphatase type II B)
- LDAH (lipid droplet associated hydrolase)
- ASPN (asporin)
- CTSD (cathepsin D)
- ADD3 (adducin 3)
- TFAP2A (transcription factor AP-2 alpha)
- YRDC (yrdC N6-threonylcarbamoyltransferase domain containing)
- TFDP1 (transcription factor Dp-1)
- CLEC16A (C-type lectin domain containing 16A)
- BSPRY (B-box and SPRY domain containing)
- DKC1 (dyskerin pseudouridine synthase 1)
- ZXDC (ZXD family zinc finger C)
- ETAA1 (ETAA1 activator of ATR kinase)
- CD81 (CD81 molecule)
- CDK1 (cyclin dependent kinase 1)
- COL4A3 (collagen type IV alpha 3 chain)
- GLRX (glutaredoxin)
- ILF2 (interleukin enhancer binding factor 2)
- CLTCL1 (clathrin heavy chain like 1)
- RETREG2 (reticulophagy regulator family member 2)
- ARF6 (ARF GTPase 6)
- CALR (calreticulin)
- CYP2A7P1 (cytochrome P450 family 2 subfamily A member 7 pseudogene 1)
- ADAMTS8 (ADAM metallopeptidase with thrombospondin type 1 motif 8)
- COX7B (cytochrome c oxidase subunit 7B)
- SPAG7 (sperm associated antigen 7)
- EML3 (EMAP like 3)
- COPB2 (coat protein complex I subunit beta 2)
- CSN3 (casein kappa)
- ZNHIT2 (zinc finger HIT-type containing 2)
- CDK9 (cyclin dependent kinase 9)
- SKIC8 (SKI8 subunit of superkiller complex)
- DPY19L2P2 (DPY19L2 pseudogene 2)
- TSEN2 (tRNA splicing endonuclease subunit 2)
- TRAPPC6A (trafficking protein particle complex subunit 6A)
- HESX1 (HESX homeobox 1)
- CCHCR1 (coiled-coil alpha-helical rod protein 1)
- UBE2L6 (ubiquitin conjugating enzyme E2 L6)
- DPYSL4 (dihydropyrimidinase like 4)
- FASTKD1 (FASTK mitochondrial RNA regulator 1)
- PSMB10 (proteasome 20S subunit beta 10)
- COL16A1 (collagen type XVI alpha 1 chain)
- TBC1D9 (TBC1 domain family member 9)
- DDX4 (DEAD-box helicase 4)
- ADAMTS2 (ADAM metallopeptidase with thrombospondin type 1 motif 2)
- ELK4 (ETS transcription factor ELK4)
- BLOC1S1 (biogenesis of lysosomal organelles complex 1 subunit 1)
- PIGF (phosphatidylinositol glycan anchor biosynthesis class F)
- ANK1 (ankyrin 1)
- ZNHIT6 (zinc finger HIT-type containing 6)
- KNG1 (kininogen 1)
- CNOT4 (CCR4-NOT transcription complex subunit 4)
- ZNF783 (zinc finger protein 783)
- ANKRD36BP2 (ankyrin repeat domain 36B pseudogene 2)
- IGHM (immunoglobulin heavy constant mu)
- FOXO4 (forkhead box O4)
- CGREF1 (cell growth regulator with EF-hand domain 1)
- COX7A2 (cytochrome c oxidase subunit 7A2)
- DNAJB4 (DnaJ heat shock protein family (Hsp40) member B4)
- C3 (complement C3)
- CCR1 (C-C motif chemokine receptor 1)
- RNMT (RNA guanine-7 methyltransferase)
- CHL1 (cell adhesion molecule L1 like)
- ANKRD12 (ankyrin repeat domain 12)
- RTN2 (reticulon 2)
- AKTIP (AKT interacting protein)
- AMOT (angiomotin)
- ASRGL1 (asparaginase and isoaspartyl peptidase 1)
- ZNF79 (zinc finger protein 79)
- ABCA3 (ATP binding cassette subfamily A member 3)
- CENPC (centromere protein C)
- GFAP (glial fibrillary acidic protein)
- PMAIP1 (phorbol-12-myristate-13-acetate-induced protein 1)
- GPX3 (glutathione peroxidase 3)
- CD33 (CD33 molecule)
- CHD3 (chromodomain helicase DNA binding protein 3)
- BZW1 (basic leucine zipper and W2 domains 1)
- EP300 (EP300 lysine acetyltransferase)
- TJAP1 (tight junction associated protein 1)
- BMP1 (bone morphogenetic protein 1)
- CD163 (CD163 molecule)
- ZNF586 (zinc finger protein 586)
- ATP9A (ATPase phospholipid transporting 9A)
- PUF60 (poly(U) binding splicing factor 60)
- BNC2 (basonuclin zinc finger protein 2)
- HSPA1A (heat shock protein family A (Hsp70) member 1A)
- ASB8 (ankyrin repeat and SOCS box containing 8)
- DKFZP434A062 (uncharacterized LOC26102)
- EDNRA (endothelin receptor type A)
- PTPRF (protein tyrosine phosphatase receptor type F)
- HOXB8 (homeobox B8)
- C1GALT1 (core 1 synthase, glycoprotein-N-acetylgalactosamine 3-beta-galactosyltransferase 1)
- ARHGAP25 (Rho GTPase activating protein 25)
- GPRASP3 (G protein-coupled receptor associated sorting protein family member 3)
- TLR4 (toll like receptor 4)
- CLEC1B (C-type lectin domain family 1 member B)
- GYG2 (glycogenin 2)
- ITGA8 (integrin subunit alpha 8)
- SLC19A4P (solute carrier family 19 member 4, pseudogene)
- CRYBB1 (crystallin beta B1)
- CLN3 (CLN3 lysosomal/endosomal transmembrane protein, battenin)
- ARFGEF1 (ARF guanine nucleotide exchange factor 1)
- SYNRG (synergin gamma)
- ADGRE5 (adhesion G protein-coupled receptor E5)
- HSPH1 (heat shock protein family H (Hsp110) member 1)
- ADH5 (alcohol dehydrogenase 5 (class III), chi polypeptide)
- DSP (desmoplakin)
- SNCA (synuclein alpha)
- DBP (D-box binding PAR bZIP transcription factor)
- KXD1 (KxDL motif containing 1)
- HFE (homeostatic iron regulator)
- CBFA2T2 (CBFA2/RUNX1 partner transcriptional co-repressor 2)
- SPRED2 (sprouty related EVH1 domain containing 2)
- ALDOA (aldolase, fructose-bisphosphate A)
- DNPH1 (2'-deoxynucleoside 5'-phosphate N-hydrolase 1)
- KNOP1 (lysine rich nucleolar protein 1)
- PAK6 (p21 (RAC1) activated kinase 6)
- DBI (diazepam binding inhibitor, acyl-CoA binding protein)
- ZWILCH (zwilch kinetochore protein)
- COL11A2 (collagen type XI alpha 2 chain)
- DYNC1LI2 (dynein cytoplasmic 1 light intermediate chain 2)
- GNPAT (glyceronephosphate O-acyltransferase)
- GPR161 (G protein-coupled receptor 161)
- TMEM97 (transmembrane protein 97)
- RAB11B (RAB11B, member RAS oncogene family)
- RFC2 (replication factor C subunit 2)
- NREP (neuronal regeneration related protein)
